Organism: Homo sapiens
Source: Enrichr library LINCS L1000 Chem Pert
Set type: genes differentially expressed after treatment with a drug or compound
Resource: https://clue.io/

Up-regulated or higher (88):
- AAMDC (adipogenesis associated Mth938 domain containing)
- ADCY2 (adenylate cyclase 2)
- ADH5 (alcohol dehydrogenase 5 (class III), chi polypeptide)
- ADRB2 (adrenoceptor beta 2)
- AKAP13 (A-kinase anchoring protein 13)
- ANP32A (acidic nuclear phosphoprotein 32 family member A)
- ARFGEF1 (ARF guanine nucleotide exchange factor 1)
- ASRGL1 (asparaginase and isoaspartyl peptidase 1)
- ATP11A (ATPase phospholipid transporting 11A)
- ATP2B1 (ATPase plasma membrane Ca2+ transporting 1)
- ATP2B2 (ATPase plasma membrane Ca2+ transporting 2)
- BTF3P11 (basic transcription factor 3 pseudogene 11)
- C2CD5 (C2 calcium dependent domain containing 5)
- C5 (complement C5)
- CABP5 (calcium binding protein 5)
- CBLL1 (Cbl proto-oncogene like 1)
- CCL25 (C-C motif chemokine ligand 25)
- CD40 (CD40 molecule)
- CDH3 (cadherin 3)
- CDHR1 (cadherin related family member 1)
- CEP135 (centrosomal protein 135)
- CEP76 (centrosomal protein 76)
- CHRNA9 (cholinergic receptor nicotinic alpha 9 subunit)
- CPA4 (carboxypeptidase A4)
- CROCC (ciliary rootlet coiled-coil, rootletin)
- CRTC1 (CREB regulated transcription coactivator 1)
- DEFB1 (defensin beta 1)
- DNAH9 (dynein axonemal heavy chain 9)
- DRD2 (dopamine receptor D2)
- DYNC2LI1 (dynein cytoplasmic 2 light intermediate chain 1)
- ENSA (endosulfine alpha)
- ERLIN1 (ER lipid raft associated 1)
- EXT1 (exostosin glycosyltransferase 1)
- FBXO9 (F-box protein 9)
- GABRR2 (gamma-aminobutyric acid type A receptor subunit rho2)
- GAP43 (growth associated protein 43)
- GAR1 (GAR1 ribonucleoprotein)
- GNL2 (G protein nucleolar 2)
- GREM2 (gremlin 2, DAN family BMP antagonist)
- GRID2 (glutamate ionotropic receptor delta type subunit 2)
- GYS1 (glycogen synthase 1)
- HSD17B11 (hydroxysteroid 17-beta dehydrogenase 11)
- IGHM (immunoglobulin heavy constant mu)
- ITPR1 (inositol 1,4,5-trisphosphate receptor type 1)
- JMJD7 (jumonji domain containing 7)
- JUN (Jun proto-oncogene, AP-1 transcription factor subunit)
- MAIP1 (matrix AAA peptidase interacting protein 1)
- MAP2K2 (mitogen-activated protein kinase kinase 2)
- MNAT1 (MNAT1 component of CDK activating kinase)
- NCR3 (natural cytotoxicity triggering receptor 3)
- NUS1P3 (NUS1 pseudogene 3)
- PCDH7 (protocadherin 7)
- PLOD2 (procollagen-lysine,2-oxoglutarate 5-dioxygenase 2)
- PLP1 (proteolipid protein 1)
- PLS3 (plastin 3)
- PLSCR2 (phospholipid scramblase 2)
- PLSCR4 (phospholipid scramblase 4)
- PLXNA1 (plexin A1)
- PLXNB1 (plexin B1)
- POLE2 (DNA polymerase epsilon 2, accessory subunit)
- POU3F2 (POU class 3 homeobox 2)
- PPARG (peroxisome proliferator activated receptor gamma)
- RBM15B (RNA binding motif protein 15B)
- RECK (reversion inducing cysteine rich protein with kazal motifs)
- RENBP (renin binding protein)
- RFX1 (regulatory factor X1)
- RIMS2 (regulating synaptic membrane exocytosis 2)
- RRP8 (ribosomal RNA processing 8)
- SIKE1 (suppressor of IKBKE 1)
- SLC22A1 (solute carrier family 22 member 1)
- SLC29A1 (solute carrier family 29 member 1 (Augustine blood group))
- SLC30A10 (solute carrier family 30 member 10)
- SLC38A6 (solute carrier family 38 member 6)
- SNCA (synuclein alpha)
- STXBP2 (syntaxin binding protein 2)
- TDP2 (tyrosyl-DNA phosphodiesterase 2)
- TRIM13 (tripartite motif containing 13)
- UBE2C (ubiquitin conjugating enzyme E2 C)
- ZNF783 (zinc finger protein 783)
- ZNF787 (zinc finger protein 787)
- ZNF79 (zinc finger protein 79)
- ZNHIT2 (zinc finger HIT-type containing 2)
- ZNHIT3 (zinc finger HIT-type containing 3)
- ZNHIT6 (zinc finger HIT-type containing 6)
- ZSCAN12 (zinc finger and SCAN domain containing 12)
- ZSCAN16 (zinc finger and SCAN domain containing 16)
- ZYX (zyxin)
- ZZEF1 (zinc finger ZZ-type and EF-hand domain containing 1)

Down-regulated or lower (94):
ABL1, ACAA2, ADRA1A, AGO2, AHCYL2, AHNAK, AIMP2, ALDH9A1, ALDOA, ANXA11, API5, APOA1, APOOL, AQP1, ARHGAP28, ARID5B, ARL2BP, ATF1, ATP5F1D, ATXN7L1, B4GALT4, BAZ2A, BGN, BMP3, CADM4,
CAPN10, CARMIL1, CCL5, CD84, CDC14A, CDC16, CDH10, CERS4, CHD7, CLDN7, CLEC1B, CLEC4M, DHX29, DIPK2B, DNAJC1, DNASE1L2, DPF2, DST, EHD1, EIF1AX, EMC7, ENOPH1, EPS8, ESR1, FOXG1,
GOLGA3, GPR37, GPR65, GTF2H2B, HLA-F-AS1, HNRNPH3, HOXA11, HSPH1, HUS1, ICAM1, ID4, IFNA2, IL16, INHBA, KHSRP, KIF5B, LAMB4, LPCAT4, MELK, MLN, MPP3, NAV2, NOTCH1, NPAS2, NPBWR2,
NPM1, NRF1, NUP188, OPRM1, PAX8, PMP22, PPP1R17, PRDX6, PTPN12, PYY, RAB11B, RETREG2, SLC26A1, SYK, TAF6, TCF3, TMT1A, UBE3C, XBP1

Gene set: CPC006 MDST8 6H-tpca-1-10.0
